Insoluble Proteins Enriched In Cortex Of 12 Wk R6/2 Mice Vs WT PMID29166617
Homo sapiens, Enrichr library HDSigDB Human 2021

Study: PMID:29166617
Set type: gene signatures collected for Huntington's disease research
Resource: https://www.hdinhd.org/

Genes (225):
ABCB8 ABR ACAT1 ACO2 ACSL6 ACTA1 ACTA2 ACTB ACTC1 ACTG1 ACTG2 ADCY9 ADD3 AHDC1 AKAP9 ALB ALDOA ALDOB ANXA2 ANXA2P2 APBB1IP ARGLU1 ARHGAP21 ATP1A1 ATP1A2
ATP1A3 ATP1B1 ATP2B2 ATP4A ATP5F1A ATP5F1B ATP6V0A1 ATP6V1B2 ATRX ATXN2L BEGAIN BRSK1 BTBD8 CACNG8 CAMSAP3 CCDC88A CCT4 CDC42BPA CENPV CEP170 CFL1 CHD2 CHERP CIT CKB
CKM CLIP2 CLTC CNOT1 COL6A2 CORO2B CS CTNNA2 DAB2IP DDX21 DDX39A DDX39B DEK DES DIP2A DIP2C DLG3 DMXL1 DNAJC2 DOCK9 EEF1A1 EEF1A1P5 EEF1A2 EEF1G EEF2
EIF2S1 EIF4G1 EIF4G3 EIF5A EIF5A2 EIF5AL1 ENO1 ENO3 ERC2 FAM120A FLOT1 FNBP1 FYN GAPDH GAPDHS GDAP1 GFAP GLS GLUD1 GLUD2 GLUL GNAI2 GNAO1 GNAS GNAT2
GNB1 GNB2 GNB3 GOT2 GPATCH8 GPD1 GPRIN3 HECTD4 HIP1R HNRNPA2B1 HNRNPA3 HNRNPK HNRNPL HSP90AA1 HSP90AA4P HSP90AB1 HSP90AB3P HSPA8 HSPA9 HSPD1 IDH3B ILDR2 ITSN2 KCMF1 KIAA1549L
KIF17 KIF1A KIF1B KIF1C KIF3A KIF4A KIF4B LCK LDHA LDHB LDHC LONP1 LRRC59 MACF1 MACROH2A1 MAP6 MDH2 MPP2 MSN MTA2 MTOR NCOR2 NONO NPM1 NUMA1
OPA1 OTUD7A PABPC1 PABPC1L PABPC3 PABPC5 PACSIN1 PBRM1 PDAP1 PFKM PFN2 PGK1 PGK2 PHF3 PHLDB1 PLIN5 PPIA PRPF3 PTPN11 PYGM RAC1 RALY RAPH1 RBM15 RBM28
RPL17 RPL23A RPL26 RPL26L1 RPL5 RPS14 RPS18 RPS27A RPS3 RPS5 RSRC2 RTCB RTN1 SCCPDH SDHA SFPQ SLC12A2 SLC25A27 SLC25A3 SMARCA2 SMARCC2 SOD1 SORBS1 SPEG SPTB
SRGAP2 SRP72 SUPT16H SYN2 SYNPO SYP THY1 TLN2 TLR8 TPI1 TRA2A TUBA1A TUBA1B TUBA1C TUBAL3 TUBB3 TUBB4A UBA52 UBB UBC VIM WDR7 YWHAH YWHAZ ZMYND8
